Gene list: MGS814 Murine age20wk gastroc high fat diet v low fat diet GSE18127
Species: Mus musculus
Database: Enrichr library SysMyo Muscle Gene Sets
Study: GSE18127
Set type: genes differentially expressed in disease samples or models against controls
Resource: http://sys-myo.rhcloud.com/

Down-regulated or lower (73):
Abhd16a, Ache, Adi1, Adipor1, Afap1l1, Aimp2, Ankrd34a, Apobec2, Asb10, Bmyc, Cbr2, Ccnk, Cebpzos, Cfap68, Cib2, Cited4, Cmtm7, Cnih1, Cst6, Dhrs7c, Dnajc17, Eif2b2, Eif3f, Fn3k, Gde1,
Get1, Gpc1, Gpd1, Gpr180, Gstm5, Gtf3a, Hhatl, Hsf1, Ift122, Ift27, Kcna3, Lipt2, Maip1, Map2k6, Mat2a, Meltf, Mettl18, Mlf1, Mpnd, Mrtfa, Msrb1, Mtap, Nrep, P2rx6, Parm1,
Parp3, Polr2i, Ppm1j, Ptpmt1, Ptx3, Rilp, Sec14l1, Selenow, Shisa4, Slc41a3, Snhg8, Spns2, Stab2, Tada3, Thap7, Timm17b, Tm2d2, Tmem147, Tpbgl, Tpi1, Tst, Ufsp1, Zfp783
